# CCT128930

Organism: Homo sapiens
Source: Enrichr library Proteomics Drug Atlas 2023
Set type: proteins whose abundance changes after treatment with a compound
Resource: https://www.nature.com/articles/s41587-022-01539-0

Up-regulated or higher (143):
- ELF3 (E74 like ETS transcription factor 3)
- DDB2 (damage specific DNA binding protein 2)
- ALDH3B1 (aldehyde dehydrogenase 3 family member B1)
- MRC2 (mannose receptor C-type 2)
- CLK1 (CDC like kinase 1)
- GALT (galactose-1-phosphate uridylyltransferase)
- SLC17A5 (solute carrier family 17 member 5)
- PTPRS (protein tyrosine phosphatase receptor type S)
- IRF9 (interferon regulatory factor 9)
- NF1 (neurofibromin 1)
- NCOA4 (nuclear receptor coactivator 4)
- SDCBP (syndecan binding protein)
- MAN1A1 (mannosidase alpha class 1A member 1)
- IFNGR1 (interferon gamma receptor 1)
- FBXO17 (F-box protein 17)
- ITM2B (integral membrane protein 2B)
- PTP4A1 (protein tyrosine phosphatase 4A1)
- TM7SF2 (transmembrane 7 superfamily member 2)
- MARCKS (myristoylated alanine rich protein kinase C substrate)
- ADAM10 (ADAM metallopeptidase domain 10)
- GLRX (glutaredoxin)
- LAMB2 (laminin subunit beta 2)
- PNPLA2 (patatin like domain 2, triacylglycerol lipase)
- DEPTOR (DEP domain containing MTOR interacting protein)
- DES (desmin)
- MTHFR (methylenetetrahydrofolate reductase)
- PLCD1 (phospholipase C delta 1)
- FBXL20 (F-box and leucine rich repeat protein 20)
- CDA (cytidine deaminase)
- INPP4B (inositol polyphosphate-4-phosphatase type II B)
- CTSB (cathepsin B)
- CYBRD1 (cytochrome b reductase 1)
- PDCD4 (programmed cell death 4)
- PCMTD1 (protein-L-isoaspartate (D-aspartate) O-methyltransferase domain containing 1)
- INPP5J (inositol polyphosphate-5-phosphatase J)
- TRIM29 (tripartite motif containing 29)
- CEMIP (cell migration inducing hyaluronidase 1)
- NOTCH3 (notch receptor 3)
- GNE (glucosamine (UDP-N-acetyl)-2-epimerase/N-acetylmannosamine kinase)
- TFDP2 (transcription factor Dp-2)
- ADGRG6 (adhesion G protein-coupled receptor G6)
- IL6ST (interleukin 6 cytokine family signal transducer)
- AGFG2 (ArfGAP with FG repeats 2)
- ISYNA1 (inositol-3-phosphate synthase 1)
- TAX1BP1 (Tax1 binding protein 1)
- ELF1 (E74 like ETS transcription factor 1)
- GPRC5C (G protein-coupled receptor class C group 5 member C)
- H6PD (hexose-6-phosphate dehydrogenase/glucose 1-dehydrogenase)
- CDKN1B (cyclin dependent kinase inhibitor 1B)
- TMEM59 (transmembrane protein 59)
- NR4A2 (nuclear receptor subfamily 4 group A member 2)
- ZNF236 (zinc finger protein 236)
- F10 (coagulation factor X)
- PEX7 (peroxisomal biogenesis factor 7)
- ALDH6A1 (aldehyde dehydrogenase 6 family member A1)
- PSAP (prosaposin)
- LSS (lanosterol synthase)
- PLA2G6 (phospholipase A2 group VI)
- SCD (stearoyl-CoA desaturase)
- STMN1 (stathmin 1)
- CLSTN3 (calsyntenin 3)
- PLD3 (phospholipase D family member 3)
- PGPEP1 (pyroglutamyl-peptidase I)
- SAXO6 (stabilizer of axonemal microtubules 6)
- NBR1 (NBR1 autophagy cargo receptor)
- ZBTB38 (zinc finger and BTB domain containing 38)
- UNC5B (unc-5 netrin receptor B)
- PRMT2 (protein arginine methyltransferase 2)
- ITM2C (integral membrane protein 2C)
- FN1 (fibronectin 1)
- MMP14 (matrix metallopeptidase 14)
- FZD2 (frizzled class receptor 2)
- OLFM2 (olfactomedin 2)
- ULK1 (unc-51 like autophagy activating kinase 1)
- SYTL1 (synaptotagmin like 1)
- ANKRD36C (ankyrin repeat domain 36C)
- TMEM160 (transmembrane protein 160)
- TSPAN3 (tetraspanin 3)
- NDFIP2 (Nedd4 family interacting protein 2)
- PLOD2 (procollagen-lysine,2-oxoglutarate 5-dioxygenase 2)
- KDM4D (lysine demethylase 4D)
- CLK4 (CDC like kinase 4)
- PBXIP1 (PBX homeobox interacting protein 1)
- ELMO3 (engulfment and cell motility 3)
- ACSF2 (acyl-CoA synthetase family member 2)
- OPTN (optineurin)
- ELF4 (E74 like ETS transcription factor 4)
- RNF167 (ring finger protein 167)
- CHSY3 (chondroitin sulfate synthase 3)
- GNPAT (glyceronephosphate O-acyltransferase)
- RNASET2 (ribonuclease T2)
- TSC22D4 (TSC22 domain family member 4)
- TMSB10 (thymosin beta 10)
- H1-0 (H1.0 linker histone)
- PCSK9 (proprotein convertase subtilisin/kexin type 9)
- MAP1LC3B2 (microtubule associated protein 1 light chain 3 beta 2)
- PSMB10 (proteasome 20S subunit beta 10)
- GNAI1 (G protein subunit alpha i1)
- PPL (periplakin)
- VSIR (V-set immunoregulatory receptor)
- SLC38A2 (solute carrier family 38 member 2)
- TEP1 (telomerase associated protein 1)
- FZD7 (frizzled class receptor 7)
- SUSD2 (sushi domain containing 2)
- TMT1A (thiol methyltransferase 1A)
- ARSG (arylsulfatase G)
- CALHM2 (calcium homeostasis modulator family member 2)
- PAH (phenylalanine hydroxylase)
- GAB1 (GRB2 associated binding protein 1)
- NUCKS1 (nuclear casein kinase and cyclin dependent kinase substrate 1)
- MARCKSL1 (MARCKS like 1)
- RBL2 (RB transcriptional corepressor like 2)
- SERINC5 (serine incorporator 5)
- CARHSP1 (calcium regulated heat stable protein 1)
- ERBB3 (erb-b2 receptor tyrosine kinase 3)
- GRB7 (growth factor receptor bound protein 7)
- IL13RA1 (interleukin 13 receptor subunit alpha 1)
- NDFIP1 (Nedd4 family interacting protein 1)
- RNF149 (ring finger protein 149)
- PCMTD2 (protein-L-isoaspartate (D-aspartate) O-methyltransferase domain containing 2)
- S100A4 (S100 calcium binding protein A4)
- RTN2 (reticulon 2)
- IRS2 (insulin receptor substrate 2)
- FGFBP1 (fibroblast growth factor binding protein 1)
- CYP24A1 (cytochrome P450 family 24 subfamily A member 1)
- ARG2 (arginase 2)
- TOM1L2 (target of myb1 like 2 membrane trafficking protein)
- COQ8A (coenzyme Q8A)
- GRN (granulin precursor)
- APOB (apolipoprotein B)
- ARID5B (AT-rich interaction domain 5B)
- LRP10 (LDL receptor related protein 10)
- CD63 (CD63 molecule)
- P2RX4 (purinergic receptor P2X 4)
- PLSCR3 (phospholipid scramblase 3)
- CBX7 (chromobox 7)
- LTBP3 (latent transforming growth factor beta binding protein 3)
- CAV1 (caveolin 1)
- TRIM2 (tripartite motif containing 2)
- MSRB2 (methionine sulfoxide reductase B2)
- PTTG1IP (PTTG1 interacting protein)
- TJP3 (tight junction protein 3)
- KANK3 (KN motif and ankyrin repeat domains 3)

Down-regulated or lower (147):
- ZSCAN29 (zinc finger and SCAN domain containing 29)
- FBXO46 (F-box protein 46)
- PRC1 (protein regulator of cytokinesis 1)
- ARHGAP11A (Rho GTPase activating protein 11A)
- FOSL1 (FOS like 1, AP-1 transcription factor subunit)
- CDC6 (cell division cycle 6)
- SPDL1 (spindle apparatus coiled-coil protein 1)
- TRAF5 (TNF receptor associated factor 5)
- CDC25A (cell division cycle 25A)
- ZCCHC2 (zinc finger CCHC-type containing 2)
- SAPCD2 (suppressor APC domain containing 2)
- TOPBP1 (DNA topoisomerase II binding protein 1)
- WDR76 (WD repeat domain 76)
- PLK1 (polo like kinase 1)
- RASSF1 (Ras association domain family member 1)
- NAV3 (neuron navigator 3)
- LRR1 (leucine rich repeat protein 1)
- CDCA8 (cell division cycle associated 8)
- F3 (coagulation factor III, tissue factor)
- SHCBP1 (SHC binding and spindle associated 1)
- SESN2 (sestrin 2)
- FOXM1 (forkhead box M1)
- CENPF (centromere protein F)
- RAD54B (RAD54 homolog B)
- SPAG5 (sperm associated antigen 5)
- RAD51AP1 (RAD51 associated protein 1)
- KIF20A (kinesin family member 20A)
- OSGIN1 (oxidative stress induced growth inhibitor 1)
- RRM2 (ribonucleotide reductase regulatory subunit M2)
- GMNN (geminin DNA replication inhibitor)
- FEM1A (fem-1 homolog A)
- OBI1 (ORC ubiquitin ligase 1)
- CDCA3 (cell division cycle associated 3)
- RFWD3 (ring finger and WD repeat domain 3)
- DLGAP5 (DLG associated protein 5)
- SACK1D (scaffolding CK1 anchoring protein D)
- NET1 (neuroepithelial cell transforming 1)
- BUB1B (BUB1 mitotic checkpoint serine/threonine kinase B)
- CCNA2 (cyclin A2)
- AURKA (aurora kinase A)
- DIAPH3 (diaphanous related formin 3)
- SASS6 (SAS-6 centriolar assembly protein)
- BRCA2 (BRCA2 DNA repair associated)
- TYMS (thymidylate synthetase)
- ORC6 (origin recognition complex subunit 6)
- AAGAB (alpha and gamma adaptin binding protein)
- KIF2C (kinesin family member 2C)
- KNSTRN (kinetochore localized astrin (SPAG5) binding protein)
- KPNA2 (karyopherin subunit alpha 2)
- PHLDA2 (pleckstrin homology like domain family A member 2)
- CADPS (calcium dependent secretion activator)
- KIF11 (kinesin family member 11)
- CIP2A (cellular inhibitor of PP2A)
- CEP72 (centrosomal protein 72)
- TACC3 (transforming acidic coiled-coil containing protein 3)
- PIMREG (PICALM interacting mitotic regulator)
- CCNB1 (cyclin B1)
- TOP2A (DNA topoisomerase II alpha)
- SUV39H1 (SUV39H1 histone lysine methyltransferase)
- EXO1 (exonuclease 1)
- AMD1 (adenosylmethionine decarboxylase 1)
- CKAP2L (cytoskeleton associated protein 2L)
- KIF22 (kinesin family member 22)
- ZNF507 (zinc finger protein 507)
- CKAP2 (cytoskeleton associated protein 2)
- DBF4 (DBF4-CDC7 kinase regulatory subunit)
- AEN (apoptosis enhancing nuclease)
- BRF2 (BRF2 general transcription factor IIIB subunit)
- MCM10 (minichromosome maintenance 10 replication initiation factor)
- FAM86B2 (family with sequence similarity 86 member B2)
- NABP1 (nucleic acid binding protein 1)
- TRAIP (TRAF interacting protein)
- RGS3 (regulator of G protein signaling 3)
- DNA2 (DNA replication helicase/nuclease 2)
- NUSAP1 (nucleolar and spindle associated protein 1)
- ARHGAP19 (Rho GTPase activating protein 19)
- INCENP (inner centromere protein)
- KIF18A (kinesin family member 18A)
- NAGS (N-acetylglutamate synthase)
- N4BP3 (NEDD4 binding protein 3)
- SGO1 (shugoshin 1)
- STC2 (stanniocalcin 2)
- PDSS1 (decaprenyl diphosphate synthase subunit 1)
- PBK (PDZ binding kinase)
- PCLAF (PCNA clamp associated factor)
- CDCA7 (cell division cycle associated 7)
- CEBPB (CCAAT enhancer binding protein beta)
- CPAP (centrosome assembly and centriole elongation protein)
- UBE2T (ubiquitin conjugating enzyme E2 T)
- PTTG1 (PTTG1 regulator of sister chromatid separation, securin)
- SGO2 (shugoshin 2)
- UBE2S (ubiquitin conjugating enzyme E2 S)
- ANLN (anillin, actin binding protein)
- IER2 (immediate early response 2)
- SKA1 (spindle and kinetochore associated complex subunit 1)
- BORA (BORA aurora kinase A activator)
- FAAP24 (FA core complex associated protein 24)
- ZWINT (ZW10 interacting kinetochore protein)
- CLSPN (claspin)
- ODC1 (ornithine decarboxylase 1)
- MIS18A (MIS18 kinetochore protein A)
- SMTN (smoothelin)
- UBE2C (ubiquitin conjugating enzyme E2 C)
- KIF20B (kinesin family member 20B)
- KIF18B (kinesin family member 18B)
- ATAD2 (ATPase family AAA domain containing 2)
- CDCA2 (cell division cycle associated 2)
- HMMR (hyaluronan mediated motility receptor)
- KNL1 (kinetochore scaffold 1)
- SLC19A2 (solute carrier family 19 member 2)
- TTK (TTK protein kinase)
- CDC123 (cell division cycle 123)
- SLC7A11 (solute carrier family 7 member 11)
- GAS2L3 (growth arrest specific 2 like 3)
- CDKN3 (cyclin dependent kinase inhibitor 3)
- BUB1 (BUB1 mitotic checkpoint serine/threonine kinase)
- ESPL1 (extra spindle pole bodies like 1, separase)
- CCNB2 (cyclin B2)
- KLHL21 (kelch like family member 21)
- NOCT (nocturnin)
- GTSE1 (G2 and S-phase expressed 1)
- PPRC1 (PPARG related coactivator 1)
- AURKB (aurora kinase B)
- RIPK4 (receptor interacting serine/threonine kinase 4)
- FBXO5 (F-box protein 5)
- USP37 (ubiquitin specific peptidase 37)
- DONSON (DNA replication fork stabilization factor DONSON)
- ADAM19 (ADAM metallopeptidase domain 19)
- TNFRSF12A (TNF receptor superfamily member 12A)
- RPGR (retinitis pigmentosa GTPase regulator)
- DEPDC1 (DEP domain containing 1)
- NKIRAS1 (NFKB inhibitor interacting Ras like 1)
- TK1 (thymidine kinase 1)
- ZRANB1 (zinc finger RANBP2-type containing 1)
- PRR11 (proline rich 11)
- CDC7 (cell division cycle 7)
- CUEDC2 (CUE domain containing 2)
- BCAR3 (BCAR3 adaptor protein, NSP family member)
- CENPE (centromere protein E)
- RAD51 (RAD51 recombinase)
- TPX2 (TPX2 microtubule nucleation factor)
- CCNF (cyclin F)
- SPC24 (SPC24 component of NDC80 kinetochore complex)
- JUN (Jun proto-oncogene, AP-1 transcription factor subunit)
- CDC20 (cell division cycle 20)
- B4GALNT1 (beta-1,4-N-acetyl-galactosaminyltransferase 1)
- CDCA5 (cell division cycle associated 5)
